Gene set: AB-55-HO71_0.1uM
Species: Homo sapiens
Database: Harmonizome dataset NIBR DRUG-seq U2OS MoA Box Gene Expression Profiles
Description: Dose=0.1uM, Pirfenidone, TGFb pathway inhibitor;antifibrotic;TNF alpha synthesis inhibitor targeting TNF (Novartis, 40632)
Link: https://pubchem.ncbi.nlm.nih.gov/compound/40632
Set type: drug perturbation
Association: gene-drug perturbation associations by differential expression of gene following drug perturbation
Measurement: gene expression by RNA-seq

Increased expression (9):
APRT, RPS14, RPL35, RPS29, CRYAB, UQCR10, RPS13, RPS21, UQCRQ

Decreased expression (2):
- DHRS2 (dehydrogenase/reductase 2)
- UBE2C (ubiquitin conjugating enzyme E2 C)
